# CPC004 HCC515 24H-BRD-K87343924 (wortmannin)-10.0

Organism: Homo sapiens
Source: Enrichr library LINCS L1000 Chem Pert
Set type: genes differentially expressed after treatment with a drug or compound
Resource: https://clue.io/

Up-regulated or higher (65):
- APBA1 (amyloid beta precursor protein binding family A member 1)
- RPAP1 (RNA polymerase II associated protein 1)
- ITGB2 (integrin subunit beta 2)
- KHSRP (KH-type splicing regulatory protein)
- PMAIP1 (phorbol-12-myristate-13-acetate-induced protein 1)
- EI24 (EI24 autophagy associated transmembrane protein)
- ATXN1 (ataxin 1)
- FRS2 (fibroblast growth factor receptor substrate 2)
- NQO2 (N-ribosyldihydronicotinamide:quinone dehydrogenase 2)
- HS2ST1 (heparan sulfate 2-O-sulfotransferase 1)
- HTR5A (5-hydroxytryptamine receptor 5A)
- DNAJB4 (DnaJ heat shock protein family (Hsp40) member B4)
- BNC2 (basonuclin zinc finger protein 2)
- FBXO11 (F-box protein 11)
- ANKRD12 (ankyrin repeat domain 12)
- HLTF (helicase like transcription factor)
- KCNK5 (potassium two pore domain channel subfamily K member 5)
- ARHGAP19 (Rho GTPase activating protein 19)
- CES2 (carboxylesterase 2)
- L1CAM (L1 cell adhesion molecule)
- RIMS2 (regulating synaptic membrane exocytosis 2)
- FN1 (fibronectin 1)
- TMEM230 (transmembrane protein 230)
- AOX1 (aldehyde oxidase 1)
- CASP10 (caspase 10)
- GPRASP3 (G protein-coupled receptor associated sorting protein family member 3)
- RSU1 (Ras suppressor protein 1)
- ST6GAL1 (ST6 beta-galactoside alpha-2,6-sialyltransferase 1)
- HLF (HLF transcription factor, PAR bZIP family member)
- EP300 (EP300 lysine acetyltransferase)
- ASB4 (ankyrin repeat and SOCS box containing 4)
- PROS1 (protein S)
- ITGA2 (integrin subunit alpha 2)
- RPL18 (ribosomal protein L18)
- ARHGAP22 (Rho GTPase activating protein 22)
- HUS1 (HUS1 checkpoint clamp component)
- CD81 (CD81 molecule)
- ELP4 (elongator acetyltransferase complex subunit 4)
- GAPDH (glyceraldehyde-3-phosphate dehydrogenase)
- ALPG (alkaline phosphatase, germ cell)
- PAIP1 (poly(A) binding protein interacting protein 1)
- ITGA8 (integrin subunit alpha 8)
- CA3 (carbonic anhydrase 3)
- FBXO7 (F-box protein 7)
- CLASP2 (cytoplasmic linker associated protein 2)
- CCDC22 (CCC complex scaffolding subunit CCDC22)
- JPT2 (Jupiter microtubule associated homolog 2)
- CLN3 (CLN3 lysosomal/endosomal transmembrane protein, battenin)
- CD4 (CD4 molecule)
- MISP (mitotic spindle positioning)
- ELAVL1 (ELAV like RNA binding protein 1)
- STK10 (serine/threonine kinase 10)
- CHM (CHM Rab escort protein)
- GNL3L (G protein nucleolar 3 like)
- POLD4 (DNA polymerase delta 4, accessory subunit)
- ENPP1 (ectonucleotide pyrophosphatase/phosphodiesterase 1)
- CASKIN2 (CASK interacting protein 2)
- INF2 (inverted formin 2)
- SPINK2 (serine peptidase inhibitor Kazal type 2)
- EYA2 (EYA transcriptional coactivator and phosphatase 2)
- GABRB3 (gamma-aminobutyric acid type A receptor subunit beta3)
- ABCB6 (ATP binding cassette subfamily B member 6 (LAN blood group))
- CCDC25 (coiled-coil domain containing 25)
- SLC25A46 (solute carrier family 25 member 46)
- CDC14B (cell division cycle 14B)

Down-regulated or lower (73):
- ABCC6 (ATP binding cassette subfamily C member 6)
- ABCC8 (ATP binding cassette subfamily C member 8)
- ACSL5 (acyl-CoA synthetase long chain family member 5)
- ACTB (actin beta)
- ADAMTS7 (ADAM metallopeptidase with thrombospondin type 1 motif 7)
- ADCK2 (aarF domain containing kinase 2)
- ADGRE5 (adhesion G protein-coupled receptor E5)
- ADI1 (acireductone dioxygenase 1)
- ADK (adenosine kinase)
- AKT1 (AKT serine/threonine kinase 1)
- ANKRD2 (ankyrin repeat domain 2)
- APOA1 (apolipoprotein A1)
- APOOL (apolipoprotein O like)
- ARHGEF10 (Rho guanine nucleotide exchange factor 10)
- ARL3 (ARF like GTPase 3)
- ART3 (ADP-ribosyltransferase 3 (inactive))
- ASB1 (ankyrin repeat and SOCS box containing 1)
- ASPH (aspartate beta-hydroxylase)
- ASS1 (argininosuccinate synthase 1)
- ATP5MJ (ATP synthase membrane subunit j)
- ATP6V1D (ATPase H+ transporting V1 subunit D)
- ATXN2 (ataxin 2)
- AURKA (aurora kinase A)
- BCAP29 (B cell receptor associated protein 29)
- BDH2 (3-hydroxybutyrate dehydrogenase 2)
- C2CD2 (C2 calcium dependent domain containing 2)
- CALU (calumenin)
- CD86 (CD86 molecule)
- CDKL5 (cyclin dependent kinase like 5)
- CDKN2D (cyclin dependent kinase inhibitor 2D)
- CES3 (carboxylesterase 3)
- CNOT6 (CCR4-NOT transcription complex subunit 6)
- COA1 (cytochrome c oxidase assembly factor 1)
- COCH (cochlin)
- CPS1 (carbamoyl-phosphate synthase 1)
- CTTN (cortactin)
- DAXX (death domain associated protein)
- DDX27 (DEAD-box helicase 27)
- DEGS1 (delta 4-desaturase, sphingolipid 1)
- DUSP3 (dual specificity phosphatase 3)
- EAF2 (ELL associated factor 2)
- EGFR (epidermal growth factor receptor)
- EHD2 (EH domain containing 2)
- ELSPBP1 (epididymal sperm binding protein 1)
- EPHB1 (EPH receptor B1)
- FANCI (FA complementation group I)
- FERMT2 (FERM domain containing kindlin 2)
- FXYD3 (FXYD domain containing ion transport regulator 3)
- GABRG2 (gamma-aminobutyric acid type A receptor subunit gamma2)
- GFI1B (growth factor independent 1B transcriptional repressor)
- GML (glycosylphosphatidylinositol anchored molecule like)
- GNB3 (G protein subunit beta 3)
- GP9 (glycoprotein IX platelet)
- GPATCH3 (G-patch domain containing 3)
- GRK3 (G protein-coupled receptor kinase 3)
- H2BC5 (H2B clustered histone 5)
- HROB (homologous recombination factor with OB-fold)
- LAGE3 (L antigen family member 3)
- LINC00574 (long independently transcribed non-coding RNA 574)
- LSR (lipolysis stimulated lipoprotein receptor)
- MVB12B (multivesicular body subunit 12B)
- NENF (neudesin neurotrophic factor)
- NRG1 (neuregulin 1)
- NRIP3 (nuclear receptor interacting protein 3)
- PCMT1 (protein-L-isoaspartate (D-aspartate) O-methyltransferase)
- PPIG (peptidylprolyl isomerase G)
- PSME2 (proteasome activator subunit 2)
- PTPRC (protein tyrosine phosphatase receptor type C)
- RPN1 (ribophorin I)
- STAT5B (signal transducer and activator of transcription 5B)
- ZC2HC1C (zinc finger C2HC-type containing 1C)
- ZNF10 (zinc finger protein 10)
- ZWILCH (zwilch kinetochore protein)
